Organism: Homo sapiens
Source: Harmonizome dataset Carcinogenome Chemical Perturbation Carcinogenicity Signatures
Set type: small molecule perturbation
Association: gene-small molecule perturbation associations by differential expression of gene following small molecule perturbation
Measurement: gene expression by L1000 assay

Increased expression (1000):
TBC1D10C, DNM1, ST3GAL5, STX1A, ALDOC, MCOLN1, ZDHHC6, H2BC21, PIK3R4, TAC4, PLA2G15, PTPN1, STIMATE, H2BC12, FOXO4, LGMN, HSPA1A, HMG20B, ALAS1, GNAI2, DFFA, LSR, CDPF1, ARFIP2, SKIC2,
ADRB2, ZFP36, FCHO1, STXBP1, UBE2L6, TMCO1, TMEM50A, EGR1, GFOD1, POLD4, SCYL3, MALT1, PPP1R13B, PPARD, NIT1, RMC1, WDR47, CARMIL1, BAD, RAB11FIP1, ATG2A, CCND3, PDE6D, SLC25A4, MLLT11,
DNAJB1, NR1H2, AMDHD2, DYRK3, YJU2B, TERF2IP, BCL7B, TCEA2, DHDDS, NUP133, SLC25A44, CGRRF1, H1-2, IGFBP3, STUB1, BPHL, HAT1, RTN2, FKBPL, ZBTB48, CBR1, SIGIRR, CCL3L3, ERCC2, ULBP2,
CYTH1, USP20, CASP9, TNFSF12, RPS6KA1, RPS6KB2, RBBP5, KATNIP, ABCF3, CCDC92, HSPA1B, BNIP3L, DNAJB2, SLC25A14, ATP6V0D1, SPSB3, SLC46A3, SLC8B1, ARHGEF18, CCDC28A, CALM3, ANO10, SYNE2, EBNA1BP2, PIK3R3,
ATOSB, GPR137B, ADGRL1, SLC2A6, FRS2, CEP131, LRPAP1, CDC45, CHMP1A, ATP6V1E1, APBB1, PLA2G7, NPDC1, STAT3, GPN3, DRC11, ATP6V1D, TRIM62, SAP25, CIAO3, SETD3, CALHM2, PIP5K1C, IER5, DHX16,
MAST3, KHDC4, PLCH2, KLHL26, NME7, SPEG, ATP6V1H, CSRP1, BICRA, MARCHF2, MSH5, MNAT1, CAP1, ROGDI, CHERP, TAF1C, CSRNP2, SDK2, TRAPPC6A, KCTD5, SCPEP1, SAP130, PAOX, TNFSF9, SNIP1,
CNNM4, CLEC16A, SLC17A7, ABHD6, H2BC5, ATP10D, RNF40, ARAP1, PHF1, GSTP1, PLPPR2, CLBA1, TUFT1, BORCS6, PBXIP1, STAT1, CHUK, GET1, ZFTRAF1, AARS1, CITED2, H2AC6, ARL3, TMEM59L, PLCB3,
RUSC2, USB1, ASB6, GCDH, H2BC9, WDR19, GBA1, CNPY4, SNAP29, PPFIA3, KIF5C, L2HGDH, KCTD13, NFS1, IL11RA, LRP10, ZMYM1, HPSE, SNAPC2, NEK11, GRINA, H2BC4, ICAM5, WDR44, SIN3B,
ZCCHC14, CDC20, TP53BP1, MAGEB2, ARL4C, AKAP8L, DRC9, TEX14, AMN, INTS3, DHX57, SQSTM1, FUCA1, LYN, NOSIP, RTF2, COG2, APBB3, IFT38, UNC93B1, NFATC4, SYP, MTCH1, GNB5, DUSP6,
DCTN3, BBS4, TKTL1, MICA, TIPARP, ENPP4, GNA11, RING1, ADRA2B, RECQL4, CYCS, IFT27, ATP6V0A1, CALCOCO1, C2CD3, ITGAX, VPS33B, UEVLD, FKBP14, CAV2, TEAD3, DZANK1, TRIM45, UNC119, MLF1,
PLEKHO2, CLPTM1, IQGAP1, TNFRSF6B, TSPAN3, MARK4, CDK7, GM2A, NRBF2, PLS1, LZTR1, TRAPPC14, TESK2, GTF2A2, CBR3, SEC31B, TBXA2R, FAM131A, RGPD1, PI4K2A, STX10, DYNC2I1, ACTR5, CTR9, RNF31,
MOSPD3, PICK1, NOTCH1, RTN3, DPF1, GET3, KLHL7, CDKN2D, SDF2, RASA4, SH3BP5, RHOT2, FTSJ3, DNAJB5, TIMP2, DOC2A, PER1, KLHDC4, PRUNE1, HS3ST2, THEMIS2, GTF2F1, LRCH4, ARHGAP4, BIN3,
ZMIZ2, GADD45B, PIAS3, RUBCN, TEX2, RSU1, VAMP7, SYN1, NECAP2, DDX49, ROM1, ALX3, LINC02762, KLHDC10, ABCG1, ATP11B, FOS, CHMP5, RAB21, KCTD17, MAPK3, ACTR6, IQCE, DNAH7, ADIPOR1,
ATP6V0B, TUBA4A, WASHC5, TSPYL2, INTS1, HLTF, TUBB4A, NUP93, GOLGB1, PLSCR3, CCHCR1, FGD6, EDC4, SMARCD3, TTLL3, CBX7, LAIR1, PITPNM1, PARP6, CDC40, MTOR, CMTR1, IQCC, FBXO2, LCMT1,
TPST1, LTBP4, INTS11, SERPINE1, RND1, UNC13A, KIAA0513, PRR14, NFKBIL1, SPAG8, FAM117A, MACF1, GNL1, COLQ, PLPP6, CCDC71, POLR1A, AHDC1, CEP70, CACNA1H, NTSR1, CDH15, MAPRE3, BBS7, SPTLC2,
RIMS3, COG7, FBXL18, CACNA2D2, CBX4, TREM1, ANKS1A, NFKBIE, MKNK1, GSDMB, CUL9, VAMP4, UBN1, TPST2, TXNL4B, SENP2, RUNDC3A, SPATA7, ARHGAP33, MMUT, PI4KA, CYRIA, TLE6, HERC6, SPI1,
ZBTB22, CCL4, TYW1, BAMBI, NAB2, HPS5, SGMS1, FOXC1, CPM, TOP6BL, CYB561, MAPK8IP2, CLCN6, CREG1, SMTN, RNMT, EFNB2, CAB39, TRPM4, PPP1R10, TRAFD1, HECTD3, SETD1A, HSF4, REEP2,
PHKG2, CYTH4, CABYR, FBXL12, IFT88, EFNA3, PLD2, ACOT7, NCF2, WDR91, ATP6V1C1, TMEM40, WDR37, KANK3, WRAP73, ZNF696, NTRK1, PTAFR, RPS6KA5, SRP54, WFS1, MYO5A, TRIM37, GPATCH2L, STX12,
KDM5A, ABCA7, CDK5RAP3, CYBC1, PXMP4, UBE2Q1, TRIT1, DHX29, LTA4H, SOX15, HPCAL4, ABHD8, CRYZL1, GPR162, SLC38A12, MADD, VIPAS39, SFTPB, SLC27A6, TNRC6B, IL10RB, ALKBH1, CTBP2, CALCOCO2, GAS6,
SEMA6C, EHBP1L1, H2AC25, MACO1, ENGASE, MUC3B, TRMT1L, SAPCD1, DCAF15, SCGB1D1, KIF2C, GABARAPL2, ACAD10, SMIM44, CLCN7, PRPF18, ZNF205, AP1B1, RCOR1, TMEM35A, ATG4B, ABCC5, NPL, SLC35A3, ZDHHC13,
ZDHHC11B, PLEK, TBC1D31, C3AR1, NME5, ID2, IFNAR1, ARHGAP25, TNFRSF14, MKLN1, GDAP2, RASSF7, ZFC3H1, OSR2, IRF9, TYW2, DSE, CTDP1, ZNF324, PSMD2, UBE4A, ACAD8, LDB2, ZNF277, CNTN2,
CTF1, KIF21B, TPPP, RNF5, DPH2, SHB, CPSF4, KATNB1, RAB3A, SLC26A6, ULK1, ZKSCAN5, PAFAH1B2, ITGA5, LILRB5, DNAI4, NPC2, BBS9, GINS4, ABCC10, PORCN, UFD1, IFI27, METTL2A, CD180,
CYTH3, ZNF768, MPV17L-BMERB1, CACTIN, TESK1, DTX2, GIT1, MON1B, GHR, MTMR14, LDHC, GRN, SMARCD2, RASL12, CEBPE, TAF12, POLM, CTC1, SNAP25, KIAA0319, DVL2, SUGP1, NOL3, TRHDE, ADAM9,
NYNRIN, NPC1, ATP1A3, ERI3, CREB3L2, CORO1A, ZNF646, SLC9A5, CLSTN3, RAB29, CDK20, NXPH4, ESS2, CAV1, DCAF10, TCF15, ABCG4, PAFAH1B3, POLG2, IGSF6, LOC124900388, CD81, TBX19, LILRB4, SH3BP1,
CSPP1, GNS, ATP13A2, MYT1, GABRD, KIAA0930, UBXN1, MAPK8IP3, TDRKH, FAM50B, NUP107, AGO1, PER3, GGA1, NCAN, KIF3A, RB1, ELAVL3, GNA14, MBD1, OGA, YTHDF1, TMEM160, DNAI1, INTS8,
MAGEA8, HSD17B14, RUNX3, GDI1, CELF3, ZNF34, NKRF, HTRA1, ARHGAP8, WIPI2, DOC2B, AVPI1, LRRC49, IFNG, PIK3R5, NCALD, SLC4A3, CYB5R5, IFT57, PAIP2B, CDK9, PRSS53, TCF20, HDAC3, GOLGA7,
CHMP6, DDX10, LYSET, FOXO3, MYLIP, PRSS22, SIGLEC1, FANCE, FAM107A, CACNA1B, EPN2, CIC, YBX2, CTSD, TPMT, ARVCF, ERC1, ADGRA2, NAT8, NHERF4, SPAG9, FUT1, SHARPIN, LOC127933115, NDUFV1,
DNAAF8, GNL2, TNFSF14, HIBCH, COL21A1, CYP46A1, PDCD1, CDK11A, PRKAG2, PTGIR, EML1, CORO7-PAM16, TBC1D15, TPM2, INTS5, ATP6V0C, CYP11B2, ARMCX2, GTF3C1, HERC1, CEBPZ, CSNK1G1, SIRT2, OLFML1, DHX58,
ARMCX5-GPRASP2, RINT1, ASRGL1, LTA, FABP3, GNB1L, PPIP5K1, KATNA1, AP5Z1, KCTD2, VAMP2, CEP57, MPPED1, H2AC7, OSTF1, MICB, DMPK, TAX1BP1, DNAH3, BMS1, ICE1, FBXL15, H1-10, MICALL2, PPP1R16B,
GNAI3, IER2, SIRPA, MRPS10, SLC12A9, TWF2, CYP26B1, RECK, MAF, DNAJB4, LOC112694756, HUNK, SYF2, CRYM, ZBTB5, OCEL1, GAL3ST4, MLF2, FBXO3, LSM1, AKAP3, BBS10, FBLN2, BLVRB, PRKCD,
CNTN1, NME3, STX5, SZT2, CYB5R1, ANKRD11, HSPA6, TSNAXIP1, PLEKHG3, TCF7L1, DDN, HAO2, GPR153, WDR73, YPEL5, TEFM, INKA2, KLC3, LIAS, SIRT7, PKD1, YPEL1, ARL8B, NOC2L, PCYOX1L,
CFAP45, EFHC1, INPP5J, PLK3, RASA4B, SH2B1, ISYNA1, C6orf89, GNA15, INSR, FRAT1, PFKFB3, SPSB1, DNAI7, WIPI1, DNM2, CMKLR1, UBE2W, BPGM, EGR3, MYO9B, DLL3, GLCE, PLA2G4A, EIF4A3,
IL33, CACNB3, HLA-E, KLHL36, NFKB2, CDK5RAP1, CALM1, RPS6KA2, FOLR3, SH2D3A, CDC37, EHMT2, TULP3, NBPF3, SUSD4, TTC33, DNASE2, CENPT, UBTD1, CHMP1B, PEX11A, C1QB, MRNIP, AP3B2, AREL1,
KLF7, GTF2H4, OPLAH, TOMM40, CETN2, PPP4C, BCCIP, PRR13, GLT8D2, PMM1, SEPHS2, SRD5A2, TARBP1, UNC45A, TMEM176B, LTB4R, PEX11B, ATP6V1B1, JAG2, POT1, PDZD7, VAV1, USP8, TUSC2, CATSPERH,
SAFB2, TUT1, LCP2, OTUD3, PFKM, CDK2AP2, MS4A4A, CALCRL, IFI6, WBP2, BAIAP3, PALLD, TMEM231, SHC1, HYI, NSF, GPAA1, DNALI1, ARID5A, APH1B, NKIRAS2, ARC, PPP2R5B, TLR5, LDHD,
MAP2K1, SMU1, MAP3K3, TSEN34, KHDC1L, DNAH6, WDTC1, TBC1D10B, DNAJC8, HERC5, PMS2, DZIP3, LIG4, FPGT, ABHD17A, IL1B, CDC42EP3, RBKS, CD300A, GNB2, ODR4, PSMD9, MKRN1, PCDH17, DAAM2,
IFT140, CCNA1, PAEP, SNX27, TSPYL5, TMEM120B, COPS7B, RRAGC, RNF44, ITGA7, JAK1, NPRL2, WDR76, SGSM3, NAPSA, SLC22A6, SNPH, SPA17, HINFP, CDK10, NPIPB6, FHOD1, HDAC5, MORN1, NPHS1,
AXIN1, DAPK3, MAPK4, SMYD3, VAMP1, CHCHD7, TCN2, PCYOX1, PDE1B, CLDN9, MTMR6, TTBK2, CHD8, ANAPC2, CBY1, PSMD13, SNN, PTCD1, B4GALT7, AMZ2, VPS45, NEU2, GRB2, PARM1, SAXO6,
LPXN, PAF1, RIC3, PALM, CARD14, CPLX3, SIPA1, PRR36, INPP5K, ELL, TAF1, TNFRSF13B, TNFRSF25, TPGS1, MEAK7, ARHGAP9, PIAS1, GNG7, RNF19B, PIGH, RABGEF1, MEGF6, ST6GALNAC5, RB1CC1, ECD,
ASCL3, CLIP4, SDC3, ASMTL, NDNF, RBM6, SAMD14, DHRS1, MMP24OS, GRK6, EID1, ZNF629, RBM8A, CRK, MSRA, ARRB2, AAMDC, PCSK1N, DOHH, OSGEPL1, EXOC1, UPF2, POPDC3, ZFYVE26, NPHP4

Decreased expression (824):
SLC5A6 ETFB HMGA2 MYC TIMM9 CRYZ KEAP1 DSG2 SLC25A13 CCDC86 ADI1 PGM1 PCCB FOSL1 SLC35F2 NFKBIA TLCD3A PCBD1 DCTD PLOD3 GDF15 CNDP2 PSMG1 CDK4 TRIB3
UBE2C GNAS FIS1 RPIA FHL2 CCNA2 SLC7A5 DHRS7 STAP2 BDH1 B4GAT1 TNFRSF21 ZNF586 TGFBR2 MAPK13 DECR1 PCK2 ITGB5 SUV39H1 PYCR1 LSM6 ASPSCR1 CD320 PLK1 LRRC41
FBXO7 TCERG1 ZNF274 PPP2R3C PGAM4 MRPS16 NT5DC2 TM9SF3 ENOPH1 FXN RAP1GAP POLR2I HSD17B11 ACOT2 TSPAN4 HSPB1 PLEKHJ1 ACOD1 ECH1 NNT NFE2L2 CDKN1B ASGR2 PSMB10 CASP7
TPM1 SPAG7 C5 GNPDA1 ANXA7 ERBB3 SREK1 PPARG MGST2 PAICS MICALL1 HEATR1 F5 ANKRD10 ZNF134 PROS1 LPGAT1 MYLK TLE1 INPP1 PACSIN3 MRPL19 CHEK1 SINHCAF GAS2
EXOSC8 NRIP1 VDAC1 NETO2 MZT2B SQOR CNIH1 ATIC ZBED1 AGMAT DERA GLRX GLOD4 SYPL1 CDK1 DCK SRMS ANP32B TCTN1 HSPD1 DNM1L TMEM97 APOA2 AURKB IDE
UBA2 LAMC1 IFRD2 MZT2A MRPS2 PDIA5 APOH ITIH2 A1CF AHSG CHPT1 SCCPDH GBE1 ADSS2 PHF2 CAPNS1 ZFP30 GTPBP8 PSMA3 RELN MATN3 HACD3 IGF2BP2 WEE1 SENP6
PON2 MBNL3 IARS1 SACM1L RCN1 MRPL12 NCK2 IBTK COL18A1 SSUH2 POLE2 PSAT1 YARS2 FAT1 SOAT2 GOLT1B ACY1 G6PC3 MBL2 TOR1A ATF5 APOB SUMO4 KANK1 GTPBP6
PFAS LOC124907782 SIAH2 BANF1 TF HDAC2 TUBB6 ALDH18A1 SCUBE2 SHMT2 CA5A ERBB2 CTPS2 PHF11 RBP4 VGLL4 TIMCC GFPT1 TSKU USP22 CYP1A2 HPD CMPK1 MRPS7 RAD23B
S100A13 BNIP3 AMBP TMEM109 TIMM13 HSPE1 UBE2E3 IGFBP1 FAM216A UTP20 ABCE1 HMGCS1 APOA1 NFKB1 CHAD SPTAN1 PDCD5 CCDC59 NDUFB2 NOP14 SERPINA7 HTR1F TP53 NDUFB4 PNO1
NUP85 EML4 GSTO1 PEG10 SPRY2 TEAD4 ASGR1 S100A4 WDR33 RBM7 HNRNPA3 CDK6 HADH DENND5A HLF MEX3C ABCG5 SMIM10L1 DAZAP1 PPM1H CPB2 MAPK1IP1L PMF1-BGLAP ACSS3 WDR43
GAR1 ARPC3 TNIP1 KRCC1 DCPS PUM2 CARS2 REEP5 SMYD5 P4HA2 ACYP2 ABCB4 SLC2A8 NME1 NSMAF DEAF1 ZMYND11 HDDC2 CCNT2 MRPL23 TTLL12 CCT7 ATP7B MRPL15 TATDN2
FOXM1 MRPL42 ANAPC1 CUL1 SLC20A1 DNAJA3 SULT2A1 RHOBTB1 MTTP SRP9 LYRM1 XPOT DARS1 NR2F6 RBM15B ERO1A ATAD2B URM1 KCTD15 HJURP ASB9 PSMD8 NUP54 RBX1 ZCCHC8
MAPK6 CX3CL1 SLC7A1 TOP2A HEBP1 SLC2A1 PRMT1 UBE2E1 MTA1 VIL1 S100B CPNE2 DHFR MRPL3 PUS1 CDK2AP1 EEF1E1 SERPIND1 QPRT FBXW4 ACOT9 ORM2 NIPSNAP1 PPIC MRPL35
HMGB1 ITFG1 FASTKD2 KCNK12 LARP1 ZNF587B ALDH5A1 MTG1 ASAP2 SLC30A10 ATRAID PTPN3 EPB41L4B TMEM11 ATP5ME TSPAN6 NEK3 ZNF189 CCNB2 ALG5 COA3 POLR3D CKAP4 IMP4 CEBPG
TNS3 MPDU1 CNPY2 CASC3 COMT PCBP1 SNRPF ERP29 TTR PECR SERPINC1 LRRC61 NCOR1 G3BP1 ATF4 MTCH2 RAN PLBD1 AVEN SLC2A2 KRT8 ZHX2 GTF3A RABEPK NDFIP1
NSD2 RRS1 KRT13 PUF60 TENM3 CLN6 TIMM8B TMED5 TIA1 CHD1L CASD1 UGGT1 PXMP2 FCN1 ZNF419 REPIN1 GNG5 AIMP2 MGMT AKR1D1 SERPINA1 HINT1 SOX5 MLH1 CCND1
SPTLC1 ODAM GTF2IRD1 FBXO17 ONECUT2 IPO5 PYGL PSMA1 ZNF84 GTF2H5 PHKA1 ZNF614 NLE1 COL9A3 MSMO1 RPL6 VRK2 HACD1 MRPL58 MSANTD2 SERPINA10 RNF128 SRSF3 DPP3 MEMO1
SNRPG KIF11 MELK HNRNPA2B1 ZFX GCHFR ENOSF1 CAVIN2 HNRNPDL LSM7 ZNF43 RPH3AL CDH19 MED28 YIF1A SLC1A5 EIF3J PROSER1 NDUFC1 EIF5 CST3 SEC23A AIMP1 OTUD4 PIP5K1B
GALE KLF3 FNTA SMYD2 ANKRD44 PTMA TMEM147 LRP5 TM4SF5 ZZZ3 NDUFS3 FCER1A TXNL1 CPNE1 MCRS1 SELENOF EPRS1 PPP1R8 LMNB1 TAL1 ROBO1 TFDP1 MTF2 PTER CNBP
MINPP1 CEBPA NAP1L1 TXNDC15 CAMK2N1 APOC3 SELL ETFA ECI1 ATP5MF ENDOG MRPL24 CD99 FAM169A CAPN15 CCL16 RPS17 PATZ1 ANK1 ALX1 CLDN1 ITGAE PMM2 SLC6A12 PFKL
SEMA3B CYP3A4 ANGPTL7 RXRG PDE3B TXNDC5 PPRC1 ISCA1 ERH ZNF146 CREB1 NOP10 TXLNG QDPR SERPINF2 ANK3 TRAF1 PEBP1 USP11 PDLIM1 DPM2 HMBS WDR12 ZNF556 PPP1R14B
ADH1C PARVB GRID1 PTCD3 PRDX4 NACA TKFC E2F5 EEIG1 UQCR10 PARP4 ZNF329 SNX17 NIT2 CAPRIN2 URB2 SCRN1 TMEM43 UGDH LOC102724594 LIN7A STK25 ACAN LYZ EIF4E
RPS18 CASP8 MRPS35 HNRNPK DENND1A DDX1 CERS2 NIPAL2 ADORA2B MYL5 NDUFAF4 HNRNPD DUT PPP2R1A ACTR3 THOC7 MGA PEG3 HOXA5 IL6ST NUBP2 RPS6KA3 CRTAP DYNLT3 U2SURP
SLC35D2 SEPHS1 FGFR4 SPTBN1 ALDH3A1 MAP4K4 NDUFA3 TP53I3 RCC1L DCAF17 SCAF8 SEPTIN8 SLC43A1 C8A TIMELESS COXFA4L2 MRPS18B RPS24 RIOX2 ZNF211 MORC4 CALML5 TMEM258 FKBP10 MAP3K4
PDZK1 ANKRD17 TLK1 RPL41 KCMF1 TACC3 HGSNAT PDGFC UGT2B10 NDUFS4 MXRA8 CCT4 TPGS2 MT-ND5 NFYB WASHC3 BGLAP TCEAL4 YTHDF3 S100A10 EPS8L3 BLOC1S1 MINDY1 UXS1 ZNF282
RBMX TTC19 CDC25A SOX4 PPIF GDI2 SORD KRT18 PDGFA GREM2 GTF2H2C SSBP1 CYP7B1 RPS4X CCDC90B OIP5 SLC27A2 ALG3 MARCKSL1 EEF1A1 WDR74 SETMAR TSR1 DEK MTR
TMCC1 DUSP3 PTPRM SMARCAL1 MARCHF7 ACTR10 GNG4 LSM3 LSM14A CCT5 VTN NDUFV2 CD63 GNL3 AZGP1 PPIA GPER1 MAD2L1 CCNB1 SMAGP ANKH ERAL1 PTBP1 RPLP0 BATF
CYP2C9 TXNDC9 RIOX1 TRMT11 IL32 OGFOD3 RPL7A CTCF ARSL RPS27L FLOT2 ZNF202 SLC25A15 EDF1 CTPS1 CYP1A1 SP3 SLC27A5 ATP5F1A FBXO5 APOBEC3C TMEM214 WSB2 POLR3E RFC3
ZNF544 NID1 CD36 SERPINH1 RPS3A CTSE TRANK1 UBIAD1 YTHDF2 WDR77 THOC1 PLOD2 NUP62 IGF2BP3 LGR5 CHFR STX17 ZNF140 COMMD10 REV1 RWDD3 KLF1 PA2G4 RRAGA TBCA
ATXN10 ALDH1A1 MRPL46 DGUOK PNRC2 LANCL2 RCL1 AK6 SAMD4A SGCG ATP5PF DKK1 RBM14-RBM4 ECPAS ELOVL2 PRKRA KRT20 SUCLG2 SNX5 LPIN2 GUCY1A1 IL4R CA9 PRKD3 CNIH3
SLC38A2 ELOF1 DIMT1 TRMT13 CDV3 FBF1 TM4SF1 PRCP RPS2 MMADHC RFX7 RPS10 OSBPL10 PLIN2 MORC3 DYNLL1 HSD17B2 MAK16 FOXA2 ZSCAN12 HHIPL2 SPAG4 SERTAD2 SLCO4A1 RPL36AL
HBQ1 IGSF1 MANEA MRPL39 CCT3 SRSF10 PYROXD1 ID1 NID2 DUS1L SMN2 SNRPA MTARC1 GCN1 C1QBP NOP16 UQCR11 FABP1 ASXL2 RPL37A PERP RPL23A MANSC1 EI24 TGIF1
MMP8 PAX8 NLRX1 HNRNPM KAT5 CTDNEP1 CBFB LOX MMD ZNF552 LECT2 UGT8 SPIN2B COL9A1 TNPO1 GRB10 GGH MSL2 RPN1 HOXB9 ACOX1 CTDSP1 PLK4 GSTM3

Gene list: CRCGN013_HEPG2_24H:N13
vorinostat 21.32 um perturbation at 24 h in HEPG2 (Carcinogenome)
